Gene set: CPC007 HT29 6H-vorinostat-10.0
Species: Homo sapiens
Database: Enrichr library LINCS L1000 Chem Pert
Set type: genes differentially expressed after treatment with a drug or compound
Resource: https://clue.io/

Up-regulated or higher (107):
- ADAMTS7 (ADAM metallopeptidase with thrombospondin type 1 motif 7)
- AKAP10 (A-kinase anchoring protein 10)
- AKR1C2 (aldo-keto reductase family 1 member C2)
- ALAS1 (5'-aminolevulinate synthase 1)
- ALDH7A1 (aldehyde dehydrogenase 7 family member A1)
- ALDOB (aldolase, fructose-bisphosphate B)
- ALMS1 (ALMS1 centrosome and basal body associated protein)
- ANGPTL2 (angiopoietin like 2)
- ANKRA2 (ankyrin repeat family A member 2)
- APBA1 (amyloid beta precursor protein binding family A member 1)
- APIP (APAF1 interacting protein)
- APOE (apolipoprotein E)
- ARHGAP11A (Rho GTPase activating protein 11A)
- ARHGAP28 (Rho GTPase activating protein 28)
- ARIH1 (ariadne RBR E3 ubiquitin protein ligase 1)
- ARL4C (ARF like GTPase 4C)
- ATP6V0A2 (ATPase H+ transporting V0 subunit a2)
- BAP1 (BRCA1 associated deubiquitinase 1)
- BAX (BCL2 associated X, apoptosis regulator)
- BIRC2 (baculoviral IAP repeat containing 2)
- BMP10 (bone morphogenetic protein 10)
- C10orf95 (chromosome 10 open reading frame 95)
- C1orf35 (chromosome 1 open reading frame 35)
- CACNA1F (calcium voltage-gated channel subunit alpha1 F)
- CACTIN (cactin, spliceosome C complex subunit)
- CALCRL (calcitonin receptor like receptor)
- CAPN9 (calpain 9)
- CASQ2 (calsequestrin 2)
- CAT (catalase)
- CCDC144A (coiled-coil domain containing 144A)
- CCNA1 (cyclin A1)
- CCNA2 (cyclin A2)
- CDO1 (cysteine dioxygenase type 1)
- CHRDL1 (chordin like 1)
- CLDN15 (claudin 15)
- COCH (cochlin)
- COL18A1 (collagen type XVIII alpha 1 chain)
- COPZ2 (coat protein complex I subunit zeta 2)
- CPN2 (carboxypeptidase N subunit 2)
- CREG1 (cellular repressor of E1A stimulated genes 1)
- CRH (corticotropin releasing hormone)
- CRISP1 (cysteine rich secretory protein 1)
- CTAGE11P (CTAGE family member 11, pseudogene)
- CTNNA1 (catenin alpha 1)
- CYP51A1 (cytochrome P450 family 51 subfamily A member 1)
- DAPK1 (death associated protein kinase 1)
- DDX42 (DEAD-box helicase 42)
- DENR (density regulated re-initiation and release factor)
- DLEC1 (DLEC1 cilia and flagella associated protein)
- DMWD (DM1 locus, WD repeat containing)
- DNAH3 (dynein axonemal heavy chain 3)
- DNASE1L3 (deoxyribonuclease 1L3)
- DNMT3L (DNA methyltransferase 3 like)
- DSG2 (desmoglein 2)
- DST (dystonin)
- DUSP1 (dual specificity phosphatase 1)
- EDEM3 (ER degradation enhancing alpha-mannosidase like protein 3)
- ELK1 (ETS transcription factor ELK1)
- EPOR (erythropoietin receptor)
- ETV2 (ETS variant transcription factor 2)
- EXOG (exo/endonuclease G)
- FBXO24 (F-box protein 24)
- GADD45A (growth arrest and DNA damage inducible alpha)
- GHR (growth hormone receptor)
- GNAI2 (G protein subunit alpha i2)
- GTF2H3 (general transcription factor IIH subunit 3)
- H2AX (H2A.X variant histone)
- HFE (homeostatic iron regulator)
- HSPH1 (heat shock protein family H (Hsp110) member 1)
- IGHM (immunoglobulin heavy constant mu)
- IMP4 (IMP U3 small nucleolar ribonucleoprotein 4)
- ISOC1 (isochorismatase domain containing 1)
- ITFG1 (integrin alpha FG-GAP repeat containing 1)
- ITGA8 (integrin subunit alpha 8)
- KCNAB1 (potassium voltage-gated channel subfamily A regulatory beta subunit 1)
- KCTD14 (potassium channel tetramerization domain containing 14)
- KIT (KIT proto-oncogene, receptor tyrosine kinase)
- LDHC (lactate dehydrogenase C)
- MACROH2A1 (macroH2A.1 histone)
- MAP3K4 (mitogen-activated protein kinase kinase kinase 4)
- MCOLN1 (mucolipin TRP cation channel 1)
- MELK (maternal embryonic leucine zipper kinase)
- MLLT11 (MLLT11 transcription factor 7 cofactor)
- MPIG6B (megakaryocyte and platelet inhibitory receptor G6b)
- NEU2 (neuraminidase 2)
- NFIB (nuclear factor I B)
- NOLC1 (nucleolar and coiled-body phosphoprotein 1)
- NOTCH1 (notch receptor 1)
- PIN1P1 (peptidylprolyl cis/trans isomerase, NIMA-interacting 1 pseudogene 1)
- PLPBP (pyridoxal phosphate binding protein)
- PLS1 (plastin 1)
- POGLUT2 (protein O-glucosyltransferase 2)
- PPIG (peptidylprolyl isomerase G)
- PTPRF (protein tyrosine phosphatase receptor type F)
- RAB3GAP2 (RAB3 GTPase activating non-catalytic protein subunit 2)
- RASA1 (RAS p21 protein activator 1)
- RIPOR1 (RHO family interacting cell polarization regulator 1)
- SLC14A2 (solute carrier family 14 member 2)
- SRCAP (Snf2 related CREBBP activator protein)
- STK10 (serine/threonine kinase 10)
- TEDC2 (tubulin epsilon and delta complex 2)
- TJP1 (tight junction protein 1)
- TRIM2 (tripartite motif containing 2)
- VCAM1 (vascular cell adhesion molecule 1)
- VWA7 (von Willebrand factor A domain containing 7)
- ZNF451 (zinc finger protein 451)
- ZNF586 (zinc finger protein 586)

Down-regulated or lower (81):
- AASDHPPT (aminoadipate-semialdehyde dehydrogenase-phosphopantetheinyl transferase)
- ABCF1 (ATP binding cassette subfamily F member 1)
- ACTR2 (actin related protein 2)
- ACTR5 (actin related protein 5)
- ADAM12 (ADAM metallopeptidase domain 12)
- ADM (adrenomedullin)
- ALX3 (ALX homeobox 3)
- AMD1 (adenosylmethionine decarboxylase 1)
- AP3B1 (adaptor related protein complex 3 subunit beta 1)
- ARHGAP25 (Rho GTPase activating protein 25)
- ARID5B (AT-rich interaction domain 5B)
- ASGR1 (asialoglycoprotein receptor 1)
- ATP6V0C (ATPase H+ transporting V0 subunit c)
- AUH (AU RNA binding methylglutaconyl-CoA hydratase)
- CALML5 (calmodulin like 5)
- CASP3 (caspase 3)
- CD6 (CD6 molecule)
- CDHR1 (cadherin related family member 1)
- CDK5RAP3 (CDK5 regulatory subunit associated protein 3)
- CDV3 (CDV3 homolog)
- CEP57 (centrosomal protein 57)
- CHD3 (chromodomain helicase DNA binding protein 3)
- CHL1 (cell adhesion molecule L1 like)
- CISD1 (CDGSH iron sulfur domain 1)
- CMKLR1 (chemerin chemokine-like receptor 1)
- COA1 (cytochrome c oxidase assembly factor 1)
- COL4A6 (collagen type IV alpha 6 chain)
- CROCC (ciliary rootlet coiled-coil, rootletin)
- CSPG5 (chondroitin sulfate proteoglycan 5)
- CTNND1 (catenin delta 1)
- CTRL (chymotrypsin like)
- DAXX (death domain associated protein)
- DDT (D-dopachrome tautomerase)
- DEGS1 (delta 4-desaturase, sphingolipid 1)
- DIP2C (DIP2 acetate--CoA ligase C (putative))
- DMAC2L (distal membrane arm assembly component 2 like)
- DPH5 (diphthamide biosynthesis 5)
- DPP6 (dipeptidyl peptidase like 6)
- DSP (desmoplakin)
- ELAVL1 (ELAV like RNA binding protein 1)
- EPHA3 (EPH receptor A3)
- EPHA4 (EPH receptor A4)
- EPO (erythropoietin)
- EXOSC4 (exosome component 4)
- FAM149B1 (family with sequence similarity 149 member B1)
- FAM171A1 (family with sequence similarity 171 member A1)
- FBN1 (fibrillin 1)
- FGFR2 (fibroblast growth factor receptor 2)
- FHL2 (four and a half LIM domains 2)
- FKBP4 (FKBP prolyl isomerase 4)
- GAL (galanin and GMAP prepropeptide)
- GBX1 (gastrulation brain homeobox 1)
- GPR137 (G protein-coupled receptor 137)
- GPR50 (G protein-coupled receptor 50)
- HFE (homeostatic iron regulator)
- HMG20B (high mobility group 20B)
- JADE2 (jade family PHD finger 2)
- KHDC4 (KH domain containing 4, pre-mRNA splicing factor)
- LPGAT1 (lysophosphatidylglycerol acyltransferase 1)
- MAPKAPK2 (MAPK activated protein kinase 2)
- METRN (meteorin, glial cell differentiation regulator)
- MNAT1 (MNAT1 component of CDK activating kinase)
- NRP2 (neuropilin 2)
- NUS1P3 (NUS1 pseudogene 3)
- P3H2 (prolyl 3-hydroxylase 2)
- PRR15L (proline rich 15 like)
- RECK (reversion inducing cysteine rich protein with kazal motifs)
- RFX5 (regulatory factor X5)
- RUVBL1 (RuvB like AAA ATPase 1)
- SATB1 (SATB homeobox 1)
- SH3BP5 (SH3 domain binding protein 5)
- SLC25A46 (solute carrier family 25 member 46)
- STAT5B (signal transducer and activator of transcription 5B)
- TIMP3 (TIMP metallopeptidase inhibitor 3)
- TMCO1 (transmembrane and coiled-coil domains 1)
- TNPO2 (transportin 2)
- TRIO (trio Rho guanine nucleotide exchange factor)
- TSPAN3 (tetraspanin 3)
- UBE2L6 (ubiquitin conjugating enzyme E2 L6)
- VPS72 (vacuolar protein sorting 72 homolog)
- ZNF10 (zinc finger protein 10)
